Organism: Homo sapiens
Source: Harmonizome dataset LINCS L1000 CMAP Chemical Perturbation Consensus Signatures
Set type: small molecule perturbation
Association: gene-small molecule associations by differential expression of gene following small molecule perturbation
Measurement: gene expression by L1000 assay

Increased expression (319):
CASP7, SLC5A4, MPL, MTOR, SMARCD3, ZNF250, FASLG, CSN3, EFCAB6, ATXN1, KCNJ4, TRAPPC12, SIRPB1, GP5, MAPK13, SPIN2A, SLAMF1, THEMIS2, CSF2, ASB8, CCR4, DYNLT3, THYN1, OCA2, SLC24A3,
POGLUT1, ZNF8, PSG3, PPP1R12B, RPL4, GYG2, SEZ6L, RYR3, RASGRP1, HMGB3, COL15A1, DNAJC24, NOCT, LZTS1, ACAA1, SPATA2, GRIK1, ZNF154, SNX1, PRL, MTARC1, DPF3, PPARG, PAEP, TAF15,
LEP, GTPBP8, SELPLG, CYSLTR2, CHD7, IQSEC1, OPRPN, GRAMD2B, MFGE8, MAOA, CSF2RA, CLEC2D, CYLD, TAS2R16, IRX5, DLG4, CHST5, CSPG5, FCGR2A, PHKG2, TACC2, EVI5, RCOR3, NVL, GPR12,
CARMIL1, MYL1, CR1, ZNF335, LAMA2, DLK1, MINDY2, CD101, A2M, PIGT, ATP2A2, RTF1, NR2C2, ZNF550, B3GALT5, MCTP2, KDELR3, DOCK5, LINC00339, KCNH4, CYP19A1, CCDC28B, OR2J2, SLC7A10, SOSTDC1,
NDUFS8, ACAD8, GDPD5, WDR33, TLK2, TCTN1, RBM4B, HDC, TANK, PECR, ZFR2, NID1, DNMT3B, SLC26A6, SPARC, CRY2, MERTK, SLC25A12, KHSRP, CITED2, C1orf115, MGLL, RGS14, RNF31, DCAF16,
LYST, CCL13, BCL7B, MCTP1, SRPK1, SLC28A2, PLCXD1, MAP3K5, BRINP2, RNF144A, ADARB2, ITK, WFDC1, DSTYK, COMMD9, TEAD3, TLR4, KIF3B, AGO4, PEX19, MOSPD2, SRI, CIDEA, MARK4, TAS2R1,
ZCCHC24, SOAT1, RPAP2, PGBD5, MS4A12, EIF2B3, PDE3B, VAMP2, TSHZ2, OTULINL, SERPINE2, RBM4, SIPA1L1, COBL, HDAC5, DTNA, SP140L, HMGXB3, OXTR, PINLYP, SEMA6D, DSP, DHRS7B, EIF2B2, RIGI,
CPM, LEFTY1, CDCA4, PCSK1, ITGB1BP2, CHP2, RABL3, P3H1, CD2, CIT, PTPRM, NECAB3, RCAN1, CDH15, GRM5, RABIF, BCAN, PTPRA, STUM, SLC22A17, ECI1, CTNNBL1, SNTA1, PWWP3A, ATXN2L,
ADAM10, DMWD, ST3GAL1, ATP2B1, KIF21B, SULT1A2, GAL3ST4, HAT1, MAP3K1, CLTCL1, NRTN, ANKRD11, RPL13P5, VASH1, EMC3, APOBEC3B, ERC1, ZNF281, PIGZ, COG4, IGF2BP3, ARHGAP26, BTF3P11, GUCY1A2, PDIA6,
LOC100130331, TFCP2L1, EDN3, MECP2, MLLT3, PRKCA, GCN1, PRNP, KLRG1, VPS35, SIK2, CGA, MBD5, ARL4C, LCP2, ADCY9, SLC25A23, OSBPL11, HTR4, SSR1, CD28, DIRAS3, CD300C, RASSF1, FRAT2,
C2CD3, ZNF217, CPA3, RPH3AL, LPIN2, CDKAL1, ZFYVE26, P4HA2, B4GALT5, F8, PPP1R13B, CSNK1E, EXOSC10, SLC1A3, BAG4, COG2, FOXO4, ATF1, PTPRS, ZDHHC18, PSG2, TEKT2, GRK4, ZNF34, CD48,
EPN2, PPIEL, SLC66A3, NR3C2, CTSZ, GPR65, CD84, ARHGAP44, TRAF6, PPP1R3A, AOC3, ABCA8, GOT1, SULT1A1, CD3D, GJC1, MYLK3, GDAP1, CYLC1, NAA40, TAAR3P, TMX2, CARD9, ATP5MJ, DHDDS,
HMCES, HDAC4, MBIP, WDR48, USP48, FBXL6, MASP1, ITGA9, SLC1A6, TAF9B, SLC39A8, PLEKHA1, COPG1, NSMCE4A, PPARGC1A, YARS2, EIF1, KPNA6, EDAR

Decreased expression (372):
CSK, TGFBI, INSRR, ABCA12, KXD1, CSNK1A1, PLBD1, BIRC2, GSTA3, POU4F1, FAIM, EPHB2, DNASE1, RPRM, DNAJA3, SIGLEC15, SPAG4, DDX10, PLEKHM1, DBH, BEND5, ATP6V1G1, RAP1GDS1, DSE, NAXD,
KLHL9, CYP2C8, PIWIL1, HILPDA, IHH, NIPAL2, TEX10, UNC5C, PRSS3, ALDH4A1, DPYS, WDR45B, AKAP11, GABBR2, TCF4, GCGR, PNLIPRP1, PNLIP, GARNL3, TBXA2R, LYL1, AKAP8L, P4HTM, CTDP1, CELA3B,
ALCAM, PRKN, MAGEB3, PPP4R4, IL36RN, CIAPIN1, HTR3B, TMEM14A, RAB14, CELP, CPA1, NEB, HSD17B14, SLC66A1, PSCA, SLC7A6, HINT1, TBX6, SLC5A2, RUBCNL, BICD2, MTNR1A, CELA2B, NFATC4, S100G,
SLC2A5, UMOD, MAB21L4, P2RX3, DEFB4A, TEC, ZNF804A, TMPRSS11D, ALDOB, BMPR1B, ECM1, PPP6R1, PRDM16, C1QL1, DNAJC2, CRYGD, BLNK, TMPRSS2, SPHK2, ARHGAP4, KRT36, EPO, SLC22A7, TRAPPC6A, GADD45G,
PTH2R, CDK20, BICDL1, TBCA, ID3, IRGC, EOLA1, BATF, CD79B, GJA8, KRT24, SERPINI2, PRUNE2, PRC1, TBC1D9, EEF1A1, TCEAL1, MPHOSPH8, PROCR, RABGAP1, CYP4F11, MTUS2, SH3TC1, TERT, TM9SF2,
TGM3, GDF5, SLC26A1, NRG2, SHB, CRYAA, CYP4A11, NAT10, FOXC2, BMP3, PSMD4, PPP2R2A, HAMP, SPG21, ZPR1, VSNL1, CCNO, STEAP1B, TXNL1, RHOD, DDC, DDX42, SCTR, ENOPH1, ADH7,
GRWD1, UTP3, IKBKG, CYB5A, URM1, FOXD1, RCBTB1, SOX2, HNRNPD, ASPA, ELK3, ADGRB3, UGCG, CA5B, GCNT4, MSX2, RGR, TOLLIP, LOX, CELA2A, SLC16A2, GOLIM4, RNF138, EDNRA, TMPRSS11E,
TLX2, SMAD2, CDC5L, NR0B1, IL36A, NEIL1, STC2, SULT2B1, TASOR2, CD2AP, FCRL2, UBE2D3, OR2B6, IPPK, AKAP4, NEBL, LARP7, DNPH1, GUCY1A1, AFM, SPTLC2, BMP4, RFC3, SAA3P, FUT6,
FBP1, FSD1, COX7C, TWIST1, PHF11, YAP1, COL11A1, DGKQ, PDHA2, GRAP, CCDC144A, NDUFB2, KLF15, NAT9, DFFB, LST1, PAH, LOXL2, CRCT1, WDR3, TP53TG1, COL4A6, NUDT9, LRRC3, HOXB8,
OR2H1, RWDD1, MYO7A, ZNHIT6, HES2, IL36R, IL16, BHMT, NOS3, PMVK, KMO, RAB8A, CXCR5, GTF3C5, CYP1B1, EGF, PAX7, CABP2, GSTA1, GRB2, RAB29, SLN, HLA-DOA, SERHL2, DCTN3,
NEUROG3, CDX4, IL12RB1, CELA3A, FUT8, HSD17B11, LOC155060, CCNB2, SLC2A8, SLC22A6, ITM2B, PGLS, PUS1, OVOL1, PPP1R3C, COPS6, ABI3BP, CHRNB2, MMP13, GCK, ASMTL-AS1, ATP7A, CNTN1, RTF2, POU2F2,
ELAVL4, GFOD2, ATP1B3, KNG1, FZD8, ATP5MC1, ADAMTS13, TPPP3, GPR137, PLA2G3, ANP32B, SLC5A12, STRA6, DCUN1D1, CUBN, DRC4, KCNQ4, FRMD1, XPA, SMAD6, CLPS, DPEP1, TGM1, NME1, PPIA,
SLC13A3, GPALPP1, GTF3A, USO1, LSM4, HHEX, ZNF141, PNPO, EDDM3B, PPIL6, MAGEH1, SDK2, POLR1E, BANK1, LRCH1, CA9, TXNRD2, PDIA2, APTX, HGFAC, GNA15, PWP1, OR7A10, ARFIP1, MOSPD3,
KDM8, EIF4G3, ZNF185, TXNL4A, PLG, QDPR, FETUB, HAAO, VAPA, WDR41, FCN3, TEX41, NDUFC1, NAPG, AKAP8, STAM, CEACAM6, XIAP, IVL, AOPEP, KCNJ1, RGS4, ATP12A, SYNDIG1, TRPV4,
SIRT6, EDN2, STX7, ARHGAP21, RAB31, ACTL7B, CACFD1, MRPS31, CHRNA2, PACSIN2, HAND2-AS1, NRG1, POGLUT2, PTMA, DXO, FAM32A, MAP3K20, PRRX2, ENOX2, PPP6R2, GALR2, PDCD6IP

Set: BRD-K77465015
